STK3 knockdown 96h PC3
Homo sapiens, Enrichr library L1000 Kinase and GPCR Perturbations

Set type: genes differentially expressed after knockdown, knockout, mutation or overexpression of the named gene
Resource: https://clue.io/

Up-regulated or higher (300):
PKD1L1-AS1, ZNRF4, IKBKB, RAB9BP1, TBX5, H3C11, MYCT1, SP100, FGFR1, HTR1A, FCGR1A, TULP3, DMC1, NPPB, CMKLR2, PDLIM7, GRAP, LOC100505960, ALLC, CD320, SLC12A4, CDC14A, LOC100093698, LZTR1, OR7C1,
PRO2964, LOC100130741, PHACTR4, SAP18, ABCD2, ADARB2, FGF8, TULP2, RPS3A, CCDC40, MC2R, SAA3P, CCDC144A, PCDH11X, CCDC121, PBOV1, GAPDH, ZBP1, CDADC1, ZNF355P, H4C7, FSCN2, CROCC, PPIP5K1, FOXL1,
MYL10, FUT6, LRRFIP1, FAM66D, TP53AIP1, AFF2, RGR, ING1, RPL13P5, TEX12, SLC7A4, PPARA, LOC100127886, PDE12, SQSTM1, MCF2, ERC2-IT1, BPNT1, TEX28, SIAH1, MTHFR, FOXB1, SLC38A7, PTTG2, ENDOU,
GABRG3, KLHL1, H4C8, LIN37, ENTPD7, RIMS2, CUZD1, ZNF34, CRYBG2, BCL7B, TRPC3, HOXB8, KCNH6, FGF16, CA5BP1, LHCGR, USP34, LMBR1L, RPL22, GPR4, FOXH1, IFNA8, FOXE3, ARHGEF15, HCRT,
MEAK7, MED25, EZH1, LOC399491, IFNA1, MTCL2, C8orf44, CNTNAP3B, HSPA12A, PDE6C, GCK, OR2B6, STK38, SCAND2P, GPLD1, AAGAB, H2BC14, ZIM2, RBMXL2, NEU2, H2BC15, MAK, ESR2, ZBTB43, SPATA31F2P,
SLC6A20, JHY, KLHL29, TAPT1, CHRNB2, MUSK, PRDM9, PLA2R1, SOX10, HTR6, BLK, CYP2R1, FLJ13224, NR2E3, LILRA3, WNT16, DRD2, CEP135, TNFSF18, ZDHHC17, KCNAB3, FBXO42, DOCK9, ARMH3, IFNW1,
UBXN1, TMEM143, NEUROG3, ADGRV1, CYP11A1, PCCA, ZPR1P1, SPO11, FLJ11292, HS3ST3B1, AMELX, RFX1, MYO1C, HIC1, ZNF234, TMSB10, DUSP21, RRN3P1, ARFIP2, KDM5A, MTRF1L, RBPJL, TM9SF3, PIN1P1, JMJD6,
RPS28, CLTB, MYO7B, IFNA2, SMG1, SP3P, MAGIX, GNRH1, MINDY2, TIGD6, PDC, EXOSC1, ZFAND3, ZNF440, TBL2, PSG3, NUDT7, LENEP, RFX3, KRT84, H1-6, LRTM1, ANGPT4, GALR1, PPARD,
RAB40AL, GTPBP10, YTHDC1, PRR34, ZNF654, BRDT, YWHAH-AS1, H2AC18, RAD21L1, TRMT9B, NPHP1, ZNF287, KRTAP2-4, H3-4, AVPR1A, SLC39A9, FGF12, CRYBA1, IZUMO4, PDHX, POU6F2, EPHA5, ADAM18, MGC13053, RPS19,
FUT1, ERICH1, TSSK1B, F2RL2, NCOA3, CEP152, LCN1, TNNI3, LOC100508797, TSPY1, CYP2A7P1, FFAR3, OSBPL7, KLHL24, POU3F1, LOC57399, CACNG5, VENTXP1, ATP6V1D, CYLC1, IFNA6, H2BC3, OR10H2, CSN2, LINC00588,
YY2, PODNL1, WNT11, ADAM17, OR3A2, CAB39L, MUC7, RIOK3, TRPM1, SEMG1, TRMT44, TNR, DMRT1, CATSPERG, RPGR, FUT2, SCN11A, TES, ADAM10, PCDHGA8, ARID5B, ACOT11, CCNT1, LYZL6, ZNF549,
TPI1, ZNF235, CEBPG, NOSIP, CACNA1C, CAPN10, LINC01587, PCDHB17P, C22orf31, ZBTB48, PPBPP2, CSN1S1, ZNF157, ZNF80, H4C4, WSCD2, ZNF682, TRIM15, CEACAM4, CBLB, NRG2, MINK1, FGF23, ZNF771, BUD31

Down-regulated or lower (300):
ABCF2, ACTG1, ACTR3B, ADCK2, AGK, AK2, AKAP1, AKAP5, AMELY, ANAPC1, ANAPC13, ANGEL1, ANKRD26, AP4E1, AP4S1, APH1B, APOL5, APTX, ARHGAP28, ART4, ASB7, ASF1B, ASH1L, ASIC3, ASIC4,
ATF7, ATP11A, ATP2B3, ATXN3L, AURKC, B3GALT1, B9D1, BCS1L, BEGAIN, BRCA1, BRD7P3, C13ORF41, C1orf159, C22orf46P, C3orf36, CACNA1I, CAD, CAMSAP1, CCDC82, CCDC93, CCZ1, CDKL2, CDKL5, CDKN2A-AS1, CFAP68,
CFAP70, CHAT, CLCN5, CLDN14, CLTA, CNDP2, CNGB3, CNKSR2, COG4, COPS7B, COX11, CPLANE1, CPLX2, CPNE6, CRHR1, CRHR2, CTCF, CUL9, DDO, DDX28, DHFR, DHRS12, DHX57, DIAPH3, DKFZP434A062,
DLGAP2, DNAH6, DOP1A, DRC11, DRD4, DTYMK, DUS2, DUS4L, DUSP22, EEF2KMT, EFCAB11, ENOX2, ENTPD2, EPHB4, EPS15L1, ERCC6L, ERCC8, EXOSC2, FABP5, FAM149B1, FAM215A, FAM86C1P, FBXO22, FBXO41, FMO6P,
FNDC8, FOXD3, FOXRED2, FRS3, GABRQ, GEMIN2, GFER, GFRA2, GGA3, GGCX, GIN1, GLE1, GNPDA1, GPR12, GPR22, GPR39, GTF3C2, H2AC15, HAND2, HAO2, HDAC6, HFE, HGFAC, HMGB1, HMX1,
HNRNPA2B1, HNRNPC, HRH2, HTR1D, HTR1E, HTR7P1, HUWE1, IKZF4, IL12RB1, IL27RA, INKA2, INTS1, INTS14, INVS, IPO4, IQCK, JPH3, KCNA2, KCNH1, KCNQ3, KEAP1, KIR2DS1, KRT35, KRT38, KTN1,
LINC01558, LINC01963, LOC100131825, LPA, LRIT1, MAG, MANEA, MAP6D1, MBTPS2, MC1R, MCM3AP, MCM3AP-AS1, MCPH1, MED14, MIR600HG, MKRN7P, MKS1, MLLT10, MLST8, MOG, MPHOSPH9, MRPL19, MRPS16, MS4A5, MTFR1,
MVB12B, NCLN, NF2, NFX1, NIN, NKX6-1, NLE1, NMBR, NOL6, NOX5, NPAP1, NPRL3, NUDT6, NUP188, NUP205, NUP54, NUS1P3, OAZ3, OR10J1, OR7A17, PAQR4, PART1, PCLAF, PDPR, PGRMC1,
PIGO, PKNOX1, PLCH1, PLK4, POLE, POLR2A, POLR3D, PPM1G, PRKY, PRMT7, PRO2012, PRPH2, PRR14L, PRY, PUS1, QPCTL, QSER1, QTGAL, R3HDM1, RAB3A, RAB4A, RASGRF1, RBFA, RCHY1, REST,
RGP1, RGS7, RLBP1, RNF31, RPE, RPGRIP1L, RPL23A, RPL27, RPL7A, RPLP0, RPS18, RPS24, RPS29, RRP1B, RUNX2, S1PR2, SCLY, SCN2B, SCRN3, SDHB, SENP3, SERBP1, SH3BP2, SHBG, SLC12A3,
SLC19A1, SLC30A3, SLC30A5, SLC9A7, SMARCC1, SOCS7, SOX30, SSTR5, STAMBPL1, SUMO3, SUV39H1, TACR3, TAS2R13, TAS2R16, TCOF1, TDRD1, TDRKH, TECTA, TIMELESS, TM2D1, TMEM109, TMEM8B, TMPRSS15, TRGV5, TRIM23,
TRPV5, TTTY2, TUB, TUBA8, TUBGCP2, UBASH3A, UBE2C, ULK4, UMPS, URB1, USP29, WASHC5, WDR59, WNT8B, XCR1, XYLB, YLPM1, ZCCHC4, ZFP64, ZIC4, ZNF174, ZNF197, ZNF335, ZNF710, ZXDB
